Organism: Homo sapiens
Source: Enrichr library LINCS L1000 Chem Pert
Set type: genes differentially expressed after treatment with a drug or compound
Resource: https://clue.io/

Up-regulated or higher (98):
- ITGA8 (integrin subunit alpha 8)
- SH3BP5 (SH3 domain binding protein 5)
- ACTR1A (actin related protein 1A)
- DICER1 (dicer 1, ribonuclease III)
- CYP4A11 (cytochrome P450 family 4 subfamily A member 11)
- SKIC2 (SKI2 subunit of superkiller complex)
- EHD3 (EH domain containing 3)
- HEBP1 (heme binding protein 1)
- DNAH9 (dynein axonemal heavy chain 9)
- HDAC6 (histone deacetylase 6)
- ING1 (inhibitor of growth family member 1)
- FOXC2 (forkhead box C2)
- COL8A2 (collagen type VIII alpha 2 chain)
- CLEC4M (C-type lectin domain family 4 member M)
- BCR (BCR activator of RhoGEF and GTPase)
- HNRNPDL (heterogeneous nuclear ribonucleoprotein D like)
- ZNF821 (zinc finger protein 821)
- ARHGEF2 (Rho/Rac guanine nucleotide exchange factor 2)
- F10 (coagulation factor X)
- UBQLN2 (ubiquilin 2)
- SGF29 (SAGA complex associated factor 29)
- GOLGB1 (golgin B1)
- CORO1A (coronin 1A)
- CREM (cAMP responsive element modulator)
- CEP83 (centrosomal protein 83)
- BTD (biotinidase)
- KIF18B (kinesin family member 18B)
- DLEC1 (DLEC1 cilia and flagella associated protein)
- ARHGAP28 (Rho GTPase activating protein 28)
- CAPZB (capping actin protein of muscle Z-line subunit beta)
- KLF9 (KLF transcription factor 9)
- ARHGAP19 (Rho GTPase activating protein 19)
- PHGDH (phosphoglycerate dehydrogenase)
- IGHM (immunoglobulin heavy constant mu)
- NPC1 (NPC intracellular cholesterol transporter 1)
- SLC27A3 (solute carrier family 27 member 3)
- CDC40 (cell division cycle 40)
- CARMIL1 (capping protein regulator and myosin 1 linker 1)
- CCHCR1 (coiled-coil alpha-helical rod protein 1)
- PHKB (phosphorylase kinase regulatory subunit beta)
- DBH (dopamine beta-hydroxylase)
- GUCY1B1 (guanylate cyclase 1 soluble subunit beta 1)
- RFC2 (replication factor C subunit 2)
- DCAF10 (DDB1 and CUL4 associated factor 10)
- CCDC106 (coiled-coil domain containing 106)
- ASRGL1 (asparaginase and isoaspartyl peptidase 1)
- HSPG2 (heparan sulfate proteoglycan 2)
- PPARG (peroxisome proliferator activated receptor gamma)
- ME2 (malic enzyme 2)
- ARHGEF3 (Rho guanine nucleotide exchange factor 3)
- SPEN (spen family transcriptional repressor)
- CEP76 (centrosomal protein 76)
- CLDN7 (claudin 7)
- CROCC (ciliary rootlet coiled-coil, rootletin)
- ERAP1 (endoplasmic reticulum aminopeptidase 1)
- GAPDH (glyceraldehyde-3-phosphate dehydrogenase)
- GPR65 (G protein-coupled receptor 65)
- ZNF83 (zinc finger protein 83)
- SYK (spleen associated tyrosine kinase)
- CYLD (CYLD lysine 63 deubiquitinase)
- C11orf71 (chromosome 11 open reading frame 71)
- NEUROG3 (neurogenin 3)
- DDX31 (DEAD-box helicase 31)
- PTMA (prothymosin alpha)
- DNAI2 (dynein axonemal intermediate chain 2)
- NRL (neural retina leucine zipper)
- CCL18 (C-C motif chemokine ligand 18)
- ARID5A (AT-rich interaction domain 5A)
- RAP1GAP (RAP1 GTPase activating protein)
- CTBP2 (C-terminal binding protein 2)
- ARPC2 (actin related protein 2/3 complex subunit 2)
- HSPH1 (heat shock protein family H (Hsp110) member 1)
- COL1A1 (collagen type I alpha 1 chain)
- ATN1 (atrophin 1)
- ABI2 (abl interactor 2)
- BGN (biglycan)
- ARID5B (AT-rich interaction domain 5B)
- B3GNT1
- HOMER2 (homer scaffold protein 2)
- HEMK1 (HemK methyltransferase 1, mitochondrial release factors N(5)-glutamine)
- HLF (HLF transcription factor, PAR bZIP family member)
- HLTF (helicase like transcription factor)
- MELK (maternal embryonic leucine zipper kinase)
- BTF3P11 (basic transcription factor 3 pseudogene 11)
- CDH3 (cadherin 3)
- CA4 (carbonic anhydrase 4)
- CACNG5 (calcium voltage-gated channel auxiliary subunit gamma 5)
- CACNG4 (calcium voltage-gated channel auxiliary subunit gamma 4)
- GOSR1 (golgi SNAP receptor complex member 1)
- SLC5A6 (solute carrier family 5 member 6)
- TATDN2 (TatD DNase domain containing 2)
- ADCY2 (adenylate cyclase 2)
- CEP72 (centrosomal protein 72)
- APOE (apolipoprotein E)
- AOX1 (aldehyde oxidase 1)
- ASPN (asporin)
- HFE (homeostatic iron regulator)
- AIF1 (allograft inflammatory factor 1)

Down-regulated or lower (79):
- ADGRB1 (adhesion G protein-coupled receptor B1)
- ADK (adenosine kinase)
- AFF1 (ALF transcription elongation factor 1)
- AKR1C1 (aldo-keto reductase family 1 member C1)
- AMPD2 (adenosine monophosphate deaminase 2)
- APOA1 (apolipoprotein A1)
- ARHGAP35 (Rho GTPase activating protein 35)
- ATF4 (activating transcription factor 4)
- ATF7IP (activating transcription factor 7 interacting protein)
- ATG3 (autophagy related 3)
- B3GNT3 (UDP-GlcNAc:betaGal beta-1,3-N-acetylglucosaminyltransferase 3)
- BAHD1 (bromo adjacent homology domain containing 1)
- BCAT1 (branched chain amino acid transaminase 1)
- BIRC5 (baculoviral IAP repeat containing 5)
- BMAL1 (basic helix-loop-helix ARNT like 1)
- C2CD2 (C2 calcium dependent domain containing 2)
- CACNA1I (calcium voltage-gated channel subunit alpha1 I)
- CACNB1 (calcium voltage-gated channel auxiliary subunit beta 1)
- CAPN3 (calpain 3)
- CASKIN2 (CASK interacting protein 2)
- CCT8L2 (chaperonin containing TCP1 subunit 8 like 2)
- CCZ1 (CCZ1 vacuolar protein trafficking and biogenesis associated)
- CD320 (CD320 molecule)
- CD53 (CD53 molecule)
- CD55 (CD55 molecule (Cromer blood group))
- CD68 (CD68 molecule)
- CDC14A (cell division cycle 14A)
- CDK16 (cyclin dependent kinase 16)
- CDKL3 (cyclin dependent kinase like 3)
- CES2 (carboxylesterase 2)
- CIB2 (calcium and integrin binding family member 2)
- CLN3 (CLN3 lysosomal/endosomal transmembrane protein, battenin)
- COPS7B (COP9 signalosome subunit 7B)
- COPS8 (COP9 signalosome subunit 8)
- CPNE6 (copine 6)
- CPS1-IT1 (CPS1 intronic transcript 1)
- CRB1 (crumbs cell polarity complex component 1)
- CTTN (cortactin)
- DAXX (death domain associated protein)
- DCLRE1C (DNA cross-link repair 1C)
- DDX27 (DEAD-box helicase 27)
- DEGS1 (delta 4-desaturase, sphingolipid 1)
- DHX9 (DExH-box helicase 9)
- DNAAF2 (dynein axonemal assembly factor 2)
- DPT (dermatopontin)
- DRD1 (dopamine receptor D1)
- ELF4 (E74 like ETS transcription factor 4)
- ERG28 (ergosterol biosynthesis 28 homolog)
- FLAD1 (flavin adenine dinucleotide synthetase 1)
- FMO2 (flavin containing dimethylaniline monoxygenase 2)
- GAD2 (glutamate decarboxylase 2)
- GART (phosphoribosylglycinamide formyltransferase, phosphoribosylglycinamide synthetase, phosphoribosylaminoimidazole synthetase)
- GLRX (glutaredoxin)
- GNL2 (G protein nucleolar 2)
- GPRASP3 (G protein-coupled receptor associated sorting protein family member 3)
- IDH3A (isocitrate dehydrogenase (NAD(+)) 3 catalytic subunit alpha)
- IDH3G (isocitrate dehydrogenase (NAD(+)) 3 non-catalytic subunit gamma)
- ITGA2 (integrin subunit alpha 2)
- LAIR1 (leukocyte associated immunoglobulin like receptor 1)
- LBR (lamin B receptor)
- NOC2L (NOC2 like nucleolar associated transcriptional repressor)
- NR4A3 (nuclear receptor subfamily 4 group A member 3)
- NT5DC2 (5'-nucleotidase domain containing 2)
- NTRK2 (neurotrophic receptor tyrosine kinase 2)
- OGDH (oxoglutarate dehydrogenase)
- P2RY14 (purinergic receptor P2Y14)
- P2RY2 (purinergic receptor P2Y2)
- PAF1 (PAF1 component of Paf1/RNA polymerase II complex)
- PGM1 (phosphoglucomutase 1)
- PROS1 (protein S)
- RAB27A (RAB27A, member RAS oncogene family)
- RBCK1 (RANBP2-type and C3HC4-type zinc finger containing 1)
- RPAP1 (RNA polymerase II associated protein 1)
- SHC1 (SHC adaptor protein 1)
- SNAP25 (synaptosome associated protein 25)
- SYNRG (synergin gamma)
- TOR1A (torsin family 1 member A)
- TSR3 (TSR3 ribosome maturation factor)
- ZNF232 (zinc finger protein 232)

Set: CPC006 A549 24H-manumycin a-9.08
